Organism: Homo sapiens
Source: CM4AI KOLF21J CRISPRi Gene Perturbation Atlas, Harmonizome

Up-regulated genes (254):
ABCG4, ACAT1, ACER1, ACSM1, ADAD2, ADAM2, ADGRF5, ADRB2, AGK, ALG10B, ANGPTL5, ANKFY1, ANKS4B, APOL1, ARL14EPL, ASGR1, ASTL, ATOH7, ATP2B4, B3GNT6, BARX2, BCAS4, BCL6B, BIRC3, BMAL2,
C11orf52, C11orf87, C11orf96, C16orf86, C1orf74, C2orf80, CABP4, CAMK4, CARD18, CARNS1, CBY2, CCDC13, CCDC163, CCDC17, CD1C, CD34, CD83, CD8B2, CDCP2, CDH10, CDH5, CDKN2B, CELF3, CERS4, CFAP221,
CFAP61, CFAP73, CFAP97D2, CHRDL2, CHRNA6, CHRNG, CLEC1A, CLEC4C, CMPK2, COL17A1, COL9A2, COX8C, CRYBA1, CRYGA, CTSD, CXCL14, CYP4F12, DDX43, DEFB134, DEFB135, DEPP1, DGCR6, DHX16, DLX3, DNAJC14,
DPRX, DRD3, DSG1, DUSP14, DUSP26, EDN3, EPHA10, EPHA5, EXOC3L1, EXTL1, FAM181B, FAM3D, FAM89B, FBLN7, FIGLA, FOXN4, GAD1, GADL1, GAS6, GATA6, GFI1, GJB1, GJC2, GOLGA6C, GOLGA6L4,
GOLGA6L7, GOLGA7B, GOSR2, GPR37L1, GPRC6A, GPSM1, GRAMD2A, GREM1, GRIN3A, GRXCR2, H1-1, H3-7, H4C15, H4C9, HAPSTR2, HGF, HHIPL2, HK3, HLA-DQA1, IER5L, IL1B, IL22RA1, IL2RA, IL5, IRF4,
ITGAM, ITGB7, ITPKA, KCNF1, KCNK9, KCNT1, KIAA2012, KISS1, KLHDC1, KLK5, KMT2A, KXD1, LGALS4, LRATD1, LRRC51, LRRC61, LRRC74A, MAMLD1, MATN1, MCPH1, MEGF10, METTL21A, MFN2, MIP, MLN,
MRPL39, MST1, MYADM, MYOM2, NAT16, NHLH1, NPB, NPC1L1, NT5C, NUTM2A, OIT3, OR2B6, OR52N5, ORM2, PABPC1L, PABPC5, PAGE4, PAK2, PCDHAC2, PCDHGA1, PDE1B, PENK, PGR, PITX1, PIWIL3,
PLA2G5, PLAAT2, POU5F2, PPIAL4G, PPP1R3A, PPP1R3G, PPP2R2C, PRAG1, PRAM1, PSKH1, PSMD2, PSME4, PTGER2, PTGIS, PTP4A1, PTPN22, RDH16, RESP18, RTEL1, RUNX2, S100G, SAMD11, SCG2, SCHIP1, SDR16C5,
SERPINA10, SERPINA5, SH3TC2, SHC4, SKOR2, SLC16A11, SLC25A41, SLC26A4, SLC6A2, SLC6A3, SLC6A4, SMIM41, SNAI2, SPMIP7, SSTR3, SSTR5, ST6GALNAC2, STEAP4, STPG3, STRIT1, SVOP, SYTL5, TBX15, TBXA2R, TCERG1L,
TECRL, TESK2, TEX52, TEX53, TIGD6, TMEM108, TMEM126A, TMEM215, TMEM225, TMEM276-ZFTRAF1, TMPPE, TNFRSF18, TREML2, TTLL8, TXNDC2, UCN, UNC13C, UPK3BL2, VEGFD, VIL1, VN1R1, VTCN1, WDR81, WDR87, WNT3A,
ZAN, ZC3H11C, ZNF184, ZNF831

Silenced gene: PELI1
